# GSK-1070916

Organism: Homo sapiens
Source: Enrichr library Proteomics Drug Atlas 2023
Set type: proteins whose abundance changes after treatment with a compound
Resource: https://www.nature.com/articles/s41587-022-01539-0

Up-regulated or higher (147):
ABHD2 ACSS2 ACVR1B ALDOC APLP2 APOB APOE APP AREG AXL B4GALT5 BMPR1A CALCOCO1 CALCOCO2 CARHSP1 CCDC158 CCPG1 CD55 CD81 CDKN1A CDKN1B CLDND1 CLU CNNM3 CREG1
CRIM1 CYP51A1 DDR1 DHCR7 DHRS2 DNAH12 DNASE2 ERG28 F2RL1 F5 FAM234A FAT1 FBXL20 FDFT1 FGFBP1 FGFR4 FIG4 FYN GABARAPL1 GABARAPL2 GDF15 GRN H1-0 HMGCR HMGCS1
HSD17B7 IDI1 IFITM3 IFNGR1 IGSF8 IL13RA1 INPP5J IRF9 ITM2B ITM2C JAK1 LAMB2 LAPTM4A LDLR LMBRD1 LPIN1 LRP10 LSS MAN1A1 MAP1LC3B2 MAP2 MFAP3L MFGE8 MPZL2 MSMO1
MT2A MVK MYRF NBR1 NCOA4 NDFIP1 NDFIP2 NEO1 NHS NPDC1 NR4A1 NRIP1 OPTN OSMR PAH PBXIP1 PCGF3 PCK2 PDCD4 PI4K2A PIP PIP4P1 PLD1 PLD3 PLEKHB2
PRNP PRSS8 PSAP PTPRF PTPRS RAB5B RHOB RNF13 RNF130 RNF149 SCD SDC4 SDCBP SERINC1 SERINC3 SERINC5 SLC38A2 SLC43A2 SLC49A4 SLC71A2 SLFN5 SPINT2 SQLE SQSTM1 ST13
TAX1BP1 TGFBR1 TM7SF2 TMEM179B TMEM185B TMEM200A TMEM248 TMEM59 TNFRSF10B TNFRSF10D TNFRSF21 TNFSF9 TP53 TPRG1L TRIM2 TSPAN3 TYK2 ULK1 UNC5B WIPI1 ZDHHC20 ZFYVE1

Down-regulated or lower (149):
WDR76, ECT2, CDCA5, ERRFI1, ANLN, MCM10, G2E3, PRXL2C, RBIS, BUB1, ZNHIT3, UCK1, UNG, RND3, PTTG1, CCNB1, ARHGAP19, EGR1, RAD51AP1, TRAK2, BTG3, BUB1B, PCLAF, SLBP, CDK14,
ZNF729, CCNA1, CCNA2, WEE1, CMC1, DEPDC7, CRTC2, GMNN, AMMECR1, APEX2, ZNF507, CHRNA5, E2F7, NAV2, UBE2S, NUFIP1, PLK1, ANKRD36, PDSS1, PPRC1, MB21D2, UBE2A, TK1, DUOX1, LARP4,
NRP1, CTSZ, DUSP5, ODC1, NAV3, BLM, M1AP, CCNE2, UCK2, MGA, HSF2, CKS2, TUT1, KIF20B, WNK2, TET2, PRC1, TOPBP1, MYBL2, GTSE1, ARHGAP11A, SUV39H1, TOP2A, NABP1, PLK2,
SCARA3, PRELID1, KIF18A, RAD54B, CASP2, PLD6, TTLL4, RCAN1, MMACHC, CDC7, CUEDC2, TPX2, KIF22, RAD51, PIMREG, ZNF114, DMWD, ORC6, PSRC1, PRELID3B, ZUP1, CDC20, GALNT5, TNS4, RRM2,
MCM8, VDR, TYMS, UHRF1, MIDN, TRIM46, SASS6, TRIB1, ESCO2, FBXO5, HELLS, BARD1, CHEK1, ZNF724, CDC123, DONSON, SKP2, OBI1, PHF19, TFAP4, NET1, MAZ, DTL, SYTL3, ATAD2,
FOXM1, EXO1, TRAF5, ESRRA, AMD1, TTF2, UBE2C, HPSE, USP37, KLF16, MEX3A, CDC6, SAXO6, RALGAPA2, GPAT2, CLSPN, CDCA7, FAM111B, RAD54L, DNA2, AEN, FBRSL1, UBE2T, S100A5
